Monocyte Macrophage Responses Zika GSE118305 5
Homo sapiens, Enrichr library RNAseq Automatic GEO Signatures Human

Study: GSE118305
Set type: genes differentially expressed between conditions of a GEO RNA-seq study

Up-regulated or higher (250):
ABCC2, ABTB2, ACHE, ADCY10, AEN, AKAP8L, AKIRIN1, AMOTL2, ANKDD1B, ANKRD33B, ANKRD34B, AOC2, AOC3, ARC, ARHGEF37, ARID5A, ASPRV1, ATF7IP2, ATP10B, ATXN7L1, AVIL, BCAT2, BCOR, C1QTNF7, C21orf91,
C3orf38, CASP3, CBLIF, CCDC17, CCL5, CCR7, CDK5R1, CFAP70, CIART, CLIC4P2, CMYA5, CNTN2, COQ10B, CPB1, CPEB4, CPNE8, CRAMP1, CSRNP1, CSRNP2, CTD-3088G3.8, CUL1, CYTH3, DALRD3, DBF4, DCAF4L1,
DDIT3, DENND4A, DHX58, DNAH12, DNAJB6, DNAJB9, DNM1P47, DUSP2, EAF1, ERN1, ERRFI1, ETV3, EZH2, FAM107B, FAM124A, FAM151B, FAM186B, FAM43A, FAM53C, FGF18, FLT1, FZD4, GAPDHP27, GAPDHP33, GCNT4,
GJA4, GJB3, GOLGA6A, GRHL1, GTF2A1, H1-6, H4C15, HERC5, HERC6, HES1, HIP1R, HOMER1, HOXB9, HSD3B2, HSD3BP3, HSD3BP4, HSD3BP5, HYDIN, ICAM5, ID2, IFFO2, IFIT2, IFNB1, IFNL1, IFNL2,
IFRD1, IL12RB2, IL15RA, IL17REL, IL7, INPP5A, INTS6, IQCN, IRAG1, IRF7, IRS2, ISG20, ISYNA1, KCNG3, KCNK5, KCNMB1, KCNMB2, KCNN1, KLF5, KLHL15, KPTN, KRABD5, KRT18P22, KRT18P34, LATS2,
LGI4, LINS1, LMOD1, LNX2, LSMEM1, LTA, LYVE1, MAMDC4, MED26, MEX3C, MGAM, MGAM2, MIR9-1HG, MRPS6, MTCO3P5, MTND5P24, MYBPH, MYO19, N4BP2L1, NASP, NEB, NKX3-1, NOCT, NSG2, NXF1,
OASL, ODC1, OOSP1, OR9A1P, OR9A3P, PAPPA2, PATL2, PCBP2P1, PDHX, PELI1, PGA4, PGAP1, PHF24, PHLDA2, PHLPP1, PIWIL4, PKMP3, PLA1A, PLEKHA4, PLK2, PMAIP1, PML, PODXL, POLR2A, POPDC2,
PPL, PPP1R10, PPP1R13B, PRR3, PRRT2, PRSS37, PXDC1, PYGM, RAB44, RAD9A, RANBP3L, RBBP6, RIPK1, RNF103, RP11-466G12.3, RP11-61N20.3, RP11-95M15.2, RPL7P24, RPL7P50, RPS5P2, RPSAP20, RSPRY1, RYBP, SACK1G, SAFB2,
SDE2, SEMA3B, SERPINE3, SERPINI1, SERTAD2, SESN2, SLC10A6, SLC14A1, SLC24A1, SLC25A27, SLC25A39P1, SLC6A13, SLC8A2, SLCO5A1, SMURF1, SNAI1, SNX32, SORCS2, SPAG1, SPATA31G1, STX11, SYTL2, TBX19, TCHH, TIFA,
TIPARP, TJP2, TMEM47, TNF, TNFAIP6, TNFRSF10B, TNFRSF10D, TNFSF9, TOB1, TRIM26, TRIP10, TRPM5, TSC22D2, TSGA10, TUFT1, UPB1, VEPH1, VWCE, WDR74, ZBTB10, ZC3HAV1, ZCCHC14, ZNF654, ZNF778, ZNF844

Down-regulated or lower (250):
AC084219.2, ACER3, ACTG1, ACTR1A, ADAP2, ADORA3, AHNAK, AKAP11, ALDH3A2, ALG10, ANKRD52, ANP32A, ANXA1, AP2B1, AP3M1, APMAP, APOBR, ARHGAP25, ARHGAP30, ARHGDIB, ARHGEF6, ARLN, ARPC5, ARPIN, ARPP19,
ATF6B, ATG16L2, ATG7, ATP6V0A1, ATXN7L3B, C3AR1, C5AR1, C6orf120, CCR1, CD14, CD300C, CD4, CD59, CD84, CEBPB, CLEC4A, CLIC1, CPAP, CPPED1, CSTF2T, CXCL8, CYTH4, CYTIP, DCLRE1B, DDX17,
DELE1, DEPDC5, DHFR2, DHX57, DNMBP, DOCK2, DOCK5, DUSP3, EEIG2, EHBP1L1, EID1, EIF2AK2, EIF2B1, EIF4E2, EVI2B, EXD2, FAABTP, FAM219B, FAR1, FBXW2, FGD3, FKBP15, FPGT, FYB1, G3BP1,
GAB3, GBGT1, GIT2, GK, GLCE, GLIPR1, GLRX, GNAQ, GNB4, GNPTAB, GSAP, GSTK1, H1-4, HCLS1, HEATR5B, HECTD3, HGSNAT, HNRNPH2, HPS4, IFFO1, IFNGR1, IKBKB, IRAK1, ITFG2, ITGA4,
JAML, KCNE3, KCTD12, KIAA1143, KLHL12, KLHL42, KNOP1, LANCL1, LARP7, LENG8, LGALS8, LGR4, LHFPL2, LIMD1, LIX1L, LPXN, LTA4H, LYSET, MAP4, MAPKAPK3, MARCHF1, MARCKS, MATCAP1, MBD2, MBD4,
MGAT1, MOGS, MPEG1, MPRIP, MRFAP1L1, MSN, MYL6, MYO1F, NAAA, NCF2, NCK1, NFKBIA, NPL, NRROS, NUDT3, PARP4, PCBP1, PCMTD2, PFKFB4, PGAP3, PGD, PGGT1B, PHF14, PHF6, PIGC,
PIGN, PITPNA, PLA2G15, PLAU, PLCB2, PLD2, POLD3, PPCS, PPIL2, PPP2R5D, PREPL, PTAFR, PTPN18, RAB11A, RAB39A, RAP2B, RBL2, RBM12, RIN3, RNASE6, RNASEL, RP11-443P15.2, RPA1, RPE, RPL36A-HNRNPH2,
RREB1, SACS, SASH3, SAT1, SEC24C, SEPTIN6, SERPINB1, SFXN3, SGK1, SGK3, SLAMF8, SLC11A1, SLC26A2, SLC26A6, SLC29A3, SLC35B4, SLC38A6, SLC9A8, SLCO2B1, SMIM7, SNN, SP1, SPATA13, SPCS3, SPTLC2,
SREK1IP1, SRP9, SRXN1, STK11IP, STX2, SUGP2, SYK, SYNJ2BP, TASL, TBC1D2B, TDP2, TGFBR2, TGOLN2, THEMIS2, TIFAB, TLR4, TMBIM4, TMEM138, TMEM164, TMEM167A, TMEM273, TMOD2, TMPPE, TMSB4X, TMUB2,
TNFRSF14, TPGS2, TPM4, TPST2, TRAM2, TRIM16, TRIM34, TRPS1, TTC14, TTC31, TTLL4, TUBA1A, TUBB, UBQLN2, USP5, VASH1, VDAC3, VMP1, VPS45, WIPF1, ZBTB33, ZBTB4, ZEB2, ZMYND8, ZNF589
